Organism: Homo sapiens
Source: Harmonizome dataset LINCS L1000 CMAP CRISPR Knockout Consensus Signatures
Set type: gene perturbation
Association: gene-gene associations by differential expression of gene A following perturbation of gene B
Measurement: gene expression by L1000 assay

Increased expression (250):
PLK1, MT1HL1, MT1H, MT1X, MT1F, MT1G, CYBA, RNASET2, SERPINA3, MT2A, KRT7, HS2ST1, EIF5A, LMO2, EPCAM, PROM1, SLC1A1, SNAP25, ANXA1, DHRS3, MKNK2, STXBP2, C3, HSPA1A, MT1E,
VLDLR, MGP, PEG3, CXADR, ACAA1, TCIM, F3, MT1M, ARID4A, CARHSP1, FXYD5, NUDT9, MMP7, TESC, PITPNC1, RBMS1, GUCY2C, PDE8B, DHRS9, GABRP, EIF2S3, ETFB, PLIN3, ASRGL1, SERPINA5,
GDE1, SLC35G2, CRK, NEBL, LINC00623, NT5E, PIK3IP1, CHGB, CYP4B1, GYPC, CSGALNACT1, SEZ6L2, PDE4B, SORBS3, RFC2, RARRES1, ZMAT3, STAT3, MARCO, CCK, SERPINA1, RNF128, PRNP, ZYX, ELF3,
ERP44, LRRN3, OPHN1, PTPRN2, CIB1, POLR2I, EEF1A2, NQO1, NELL2, GNG4, CASP2, RGS10, AP1S1, GPRC5A, ERAP2, UCP2, CDKN1A, RAB25, DHRS2, SYT1, COL9A3, RAB5C, NCALD, FKBP5, IQCK,
SLC2A3, CD14, BSG, CAMK2N1, CLDN10, ID1, HIGD2A, FLNA, BAX, SGK1, ESR1, PLIN2, VCAN, IDH2, LEPROT, LPAR6, FOXC1, FABP7, PEBP1, COX4I1, TMEM243, NOLC1, EIF4EBP1, CFD, CHST1,
EDN3, RSL1D1, GPM6B, TFRC, LEFTY1, LRRFIP1, NANS, SH3YL1, ID3, DNASE2, CTSS, PRR13, CXCL8, SAT1, COG7, CRAT, EMP2, TJP3, TCF7, ELOVL2, SPATA2L, THBS2, MBOAT7, AKIRIN1, TRPS1,
SMAD3, GAP43, KRT19, MYH11, NRN1, BID, CSRP3, MAN1A1, DAZAP2, POLR2D, TLE5, AKAP12, PDK4, PHKA1, PLLP, KYNU, DNAJC6, CLDN8, TSPAN1, NPEPL1, DMD, SORBS2, PABPC4, TNFSF10, MZT2A,
NT5DC2, CEBPB, IL6ST, LXN, KRT81, ATP1B3, VIPR1, SULT1A1, ISG20, FDX1, MVP, UBXN7, ANXA2P2, LZTS3, CHPT1, SLC39A8, OSMR, NRIP3, TMBIM1, ZNF91, CYRIA, EFNA1, TLR4, GAD1, GNPTAB,
MSLN, COX5A, CDCA3, ATP6AP1, PTK2, HOMER1, CST1, YIPF5, CX3CR1, FAM107A, VAMP8, MYBPC1, ST6GAL1, ID2, MRPL18, GULP1, USP13, MGLL, ZNF652, POR, INSR, MX1, ARHGEF3, PRKACB, TPD52L1,
S100A8, ZNF331, LMCD1, GRB14, FYB1, RETREG1, ACP1, TMT1A, UQCRH, CCND3, COBL, MPZL2, DDB2, TCP1, BCKDHA, H2AC25, STEAP3, S100A11, KCNF1, EPRS1, RTCA, CORO1B, ACTA2, TEX10, OAT

Decreased expression (249):
HMGCS1, JCHAIN, STK26, FIS1, CXCL13, CASP7, IDO1, SPRED2, ARG1, EFNB2, EIF1AY, DUSP5, CXCL10, TIMP3, CPA3, FSTL1, CST7, CNN3, LOXL1, CD69, CXCL11, SULT1C2, RAB38, CXCL9, GRSF1,
KRT14, CHIC2, VCAM1, RNASE1, SFN, TRIB2, S100A2, UBL3, TARP, PDGFC, FBN2, TIMM22, SUCO, ABCC4, CSF2RB, SERPINB2, SKP2, CCL19, ENPP2, NUSAP1, KDM5D, TXLNA, DCK, PLAGL1, DSC1,
CYB5A, FBXO11, ENPP4, SNAI2, TYRP1, CBX1, MYB, TPSAB1, SERPINE2, WT1, PLA1A, PEG10, CELSR1, BEX3, PTGER4, CCN3, THAP12, GET1, TENT4A, CALML3, MN1, FGFR1, ZWINT, GBP1, LYST,
SMG7, UAP1, GLS, CCNG2, CHI3L1, ZBTB18, DROSHA, SDC3, PALLD, CREB1, RIT1, GOLIM4, LUC7L3, RGS1, TUBB2A, BMP2K, CEACAM8, DNAJA3, KIFAP3, ARHGAP29, SOCS5, TMEM131L, PLAT, PMEL, LPAR1,
HNRNPH3, TLE4, OGT, NISCH, FUT8, SLC7A8, BRD1, KDELR2, TRRAP, RSAD1, GPR88, LSM5, USP48, SPRY1, FCER2, RUBCN, PAPOLA, ARHGEF12, DAPK1, LAMP2, ODC1, IGHMBP2, COLEC12, TARDBP, BST2,
EIF4G3, TRIO, G0S2, DDAH1, KANK2, ADARB1, HMGN3, PSMD10, IL18, SCGB1D2, PGGHG, CDK19, PACSIN2, LRIG1, ALG8, HNRNPH2, SLC37A4, ZDHHC6, SLC7A1, PFKM, TFEC, INTS3, LAMC1, IMPA2, EZH2,
TRAF5, ANPEP, SKIC3, GUCY1B1, LSS, NXF3, KRT5, LGR5, CMAHP, TUBB2B, UXT, TYR, BMI1, SPEN, MTRR, PRKDC, PLXNC1, KCTD5, TRMT5, GSTA4, CLCA2, C1QA, MICAL3, MPRIP, C5orf22,
CHERP, DGS2, DIPK1A, RP2, MICALL1, NOC3L, ADAM9, DDX6, GTF2E2, PAFAH1B1, NEAT1, TARS1, BTBD3, BLTP1, UGT2B17, MGAM, SEMA3C, EPB41L3, NAV3, POLB, ISL1, H2AC6, REXO2, TMEM14A, P4HA1,
PANK3, MTCL1, SMYD3, PBXIP1, CTSK, KAT2B, CD209, CDK11A, EXOC7, TUG1, XPO1, NUP155, NEO1, PILRB, SPECC1L, PLXDC1, AP5M1, VAMP1, MAD2L1, THY1, BNIP3, AOC1, HMGB1, HIVEP1, RASA1,
DAAM2, DENND5A, AUTS2, PNOC, AKR7A2, CASC3, COL16A1, MMP9, NOTCH2, TFAP2A, BPI, TMEM176B, ATP7A, AVL9, TNC, CYP2C8, UBR4, KHNYN, IGFBP2, RANBP1, MBNL2, PKP1, SUPV3L1, BHMT2

Gene set: BCL10
B-cell CLL/lymphoma 10. This gene was identified by its translocation in a case of mucosa-associated lymphoid tissue (MALT) lymphoma. The protein encoded by this gene contains a caspase recruitment domain (CARD), and has been shown to induce apoptosis and to activate NF-kappaB. This protein is reported to interact with other CARD domain containing proteins including CARD9, 10, 11 and 14, which are thought to function as upstream regulators in NF-kappaB signaling. This protein is found to form a complex with MALT1, a protein encoded by another gene known to be translocated in MALT lymphoma. MALT1 and this protein are thought to synergize in the activation of NF-kappaB, and the deregulation of either of them may contribute to the same pathogenetic process that leads to the malignancy. [provided by RefSeq, Jul 2008] (NCBI Entrez Gene Database, 8915)
Link: https://ncbi.nlm.nih.gov/gene/8915
